Organism: Homo sapiens
Source: Harmonizome dataset LINCS L1000 CMAP Signatures of Differentially Expressed Genes for Small Molecules
Set type: small molecule perturbation
Association: gene-small molecule associations by differential expression of gene following small molecule perturbation
Measurement: gene expression by L1000 assay

Increased expression (25):
1060P11.3, ASCL1, BEX1, CDKN1B, CHRDL1, CXCL14, CYP26B1, EFEMP1, FABP5, FAM107A, FKBP1B, LDLR, MAPKAPK5, MFAP5, MT1E, MT1M, PLPP3, PROM1, PSAT1, RET, SCD, SERPINA3, TSC22D3, TSPAN8, TXNDC9

Decreased expression (15):
- ALB (albumin)
- ALCAM (activated leukocyte cell adhesion molecule)
- AREG (amphiregulin)
- CD24 (CD24 molecule)
- GATA3 (GATA binding protein 3)
- GNLY (granulysin)
- HSPH1 (heat shock protein family H (Hsp110) member 1)
- ITGAM (integrin subunit alpha M)
- MME (membrane metalloendopeptidase)
- MYO6 (myosin VI)
- SCGB1D2 (secretoglobin family 1D member 2)
- SMAD3 (SMAD family member 3)
- SORL1 (sortilin related receptor 1)
- TFAP2B (transcription factor AP-2 beta)
- TTC3 (tetratricopeptide repeat domain 3)

Gene list: BRD-K09991945_GSK-3 Inhibitor II_MCF7_6.0_h_10.0_um
